# LB-100_COLO 205

Organism: Homo sapiens
Source: Harmonizome dataset Tahoe Therapeutics Tahoe 100M Perturbation Atlas
Set type: drug perturbation
Association: gene-drug perturbation associations by differential expression of gene following drug perturbation
Measurement: gene expression by RNA-seq

LB-100 perturbation in COLO 205 cell line (Tahoe Therapeutics)

Increased expression (100):
LMO7, DNAJC15, SMAD3, RNF213, CYP3A5, VCL, EPSTI1, AKAP13, EXT1, MYO1E, SPTBN1, INTS6, ANXA2, LRCH1, GMDS, SP100, MX1, NFAT5, LPP, HCN1, STS, STAT1, GCLC, CTNNA1, MACC1,
ZSWIM6, RIGI, SIPA1L2, TNFRSF21, MX2, SYNE2, PARP14, SHB, ETV6, TJP1, VMP1, CATSPERB, PLSCR1, ARHGAP26, CHST11, ANKRD10, ERN1, RSAD2, ASPH, TSHZ2, ITGA2, ERBIN, SPATA13, BCL2L1, SLC12A2,
RAD51B, ELOF1, PRKCA, LCN2, MCU, KYNU, EFNB2, MAP7, PLSCR2, ITGA6, C6orf132, TMC5, CEMIP, GULP1, RABGAP1L, MSI2, DDX60L, DIAPH1, RAB7A, POF1B, PHF3, TM4SF19, OAS3, IFIT3, DDX5,
DIP2B, DDX60, FZR1, FNIP2, FAT1, EPB41L1, STK24, NCEH1, XAF1, SAMD9, DUSP10, CTNND1, HKDC1, EIF2AK2, MLPH, IGF1R, DST, PDLIM5, FMN1, BAIAP2L1, HIVEP2, JAK1, HUWE1, VPS37B, ATP11A

Decreased expression (100):
- HSP90B1 (heat shock protein 90 beta family member 1)
- NDRG1 (N-myc downstream regulated 1)
- HSPA5 (heat shock protein family A (Hsp70) member 5)
- GAPDH (glyceraldehyde-3-phosphate dehydrogenase)
- B2M (beta-2-microglobulin)
- P4HA1 (prolyl 4-hydroxylase subunit alpha 1)
- P4HB (prolyl 4-hydroxylase subunit beta)
- TPT1 (tumor protein, translationally-controlled 1)
- PDIA3 (protein disulfide isomerase family A member 3)
- MBNL2 (muscleblind like splicing regulator 2)
- PTMA (prothymosin alpha)
- ZMYND8 (zinc finger MYND-type containing 8)
- GFPT1 (glutamine--fructose-6-phosphate transaminase 1)
- TXNIP (thioredoxin interacting protein)
- RHOBTB3 (Rho related BTB domain containing 3)
- RNF149 (ring finger protein 149)
- HLA-B (major histocompatibility complex, class I, B)
- UBR2 (ubiquitin protein ligase E3 component n-recognin 2)
- PABPC1 (poly(A) binding protein cytoplasmic 1)
- SCD (stearoyl-CoA desaturase)
- ERO1A (endoplasmic reticulum oxidoreductase 1 alpha)
- ACBD3 (acyl-CoA binding domain containing 3)
- GOLGA4 (golgin A4)
- TTC3 (tetratricopeptide repeat domain 3)
- RPL35A (ribosomal protein L35a)
- MT2A (metallothionein 2A)
- RPS6 (ribosomal protein S6)
- ERRFI1 (ERBB receptor feedback inhibitor 1)
- SEC31A (SEC31 homolog A, COPII component)
- DNAJC3 (DnaJ heat shock protein family (Hsp40) member C3)
- TOP2A (DNA topoisomerase II alpha)
- PTEN (phosphatase and tensin homolog)
- CALR (calreticulin)
- PTBP3 (polypyrimidine tract binding protein 3)
- SEC24D (SEC24 homolog D, COPII component)
- SREBF2 (sterol regulatory element binding transcription factor 2)
- WDR45B (WD repeat domain 45B)
- EIF1 (eukaryotic translation initiation factor 1)
- GBE1 (1,4-alpha-glucan branching enzyme 1)
- AHI1 (Abelson helper integration site 1)
- ATP1B1 (ATPase Na+/K+ transporting subunit beta 1)
- ZKSCAN1 (zinc finger with KRAB and SCAN domains 1)
- MORF4L2 (mortality factor 4 like 2)
- CANX (calnexin)
- RPLP1 (ribosomal protein lateral stalk subunit P1)
- COG6 (component of oligomeric golgi complex 6)
- TSC22D2 (TSC22 domain family member 2)
- ATP2C2 (ATPase secretory pathway Ca2+ transporting 2)
- NEDD9 (neural precursor cell expressed, developmentally down-regulated 9)
- RBCK1 (RANBP2-type and C3HC4-type zinc finger containing 1)
- RBPJ (recombination signal binding protein for immunoglobulin kappa J region)
- WSB1 (WD repeat and SOCS box containing 1)
- HLA-A (major histocompatibility complex, class I, A)
- FNDC3A (fibronectin type III domain containing 3A)
- GNAS (GNAS complex locus)
- ELF3 (E74 like ETS transcription factor 3)
- NUCB2 (nucleobindin 2)
- BCLAF1 (BCL2 associated transcription factor 1)
- AGR2 (anterior gradient 2, protein disulphide isomerase family member)
- RAB1A (RAB1A, member RAS oncogene family)
- ZMYM2 (zinc finger MYM-type containing 2)
- TMSB10 (thymosin beta 10)
- DSTN (destrin, actin depolymerizing factor)
- AKAP9 (A-kinase anchoring protein 9)
- ADM (adrenomedullin)
- AP3B1 (adaptor related protein complex 3 subunit beta 1)
- DIAPH3 (diaphanous related formin 3)
- RPL12 (ribosomal protein L12)
- CSTB (cystatin B)
- UBC (ubiquitin C)
- RAB6A (RAB6A, member RAS oncogene family)
- MBOAT2 (membrane bound glycerophospholipid O-acyltransferase 2)
- CALU (calumenin)
- PDK3 (pyruvate dehydrogenase kinase 3)
- CCNL1 (cyclin L1)
- S100A10 (S100 calcium binding protein A10)
- TFG (trafficking from ER to golgi regulator)
- VDAC1 (voltage dependent anion channel 1)
- TMEM263 (transmembrane protein 263)
- PDIA6 (protein disulfide isomerase family A member 6)
- POLR2A (RNA polymerase II subunit A)
- GPRC5A (G protein-coupled receptor class C group 5 member A)
- GOLPH3L (golgi phosphoprotein 3 like)
- SMC4 (structural maintenance of chromosomes 4)
- KMT2E (lysine methyltransferase 2E (inactive))
- SEC24A (SEC24 homolog A, COPII component)
- RPS8 (ribosomal protein S8)
- COPB1 (coat protein complex I subunit beta 1)
- TMPRSS4 (transmembrane serine protease 4)
- EHF (ETS homologous factor)
- SBF2 (SET binding factor 2)
- ESYT2 (extended synaptotagmin 2)
- NUCKS1 (nuclear casein kinase and cyclin dependent kinase substrate 1)
- TPR (translocated promoter region, nuclear basket protein)
- ARID4B (AT-rich interaction domain 4B)
- BHLHE40 (basic helix-loop-helix family member e40)
- CD46 (CD46 molecule)
- HM13 (histocompatibility minor 13)
- ZNF395 (zinc finger protein 395)
- KLHL24 (kelch like family member 24)
